Gene list: LJP008 HT29 24H-azacitidine-10
Species: Homo sapiens
Database: Enrichr library LINCS L1000 Chem Pert
Set type: genes differentially expressed after treatment with a drug or compound
Resource: https://clue.io/

Up-regulated or higher (98):
- GPRC5A (G protein-coupled receptor class C group 5 member A)
- DST (dystonin)
- DNTTIP2 (deoxynucleotidyltransferase terminal interacting protein 2)
- SPOCK2 (SPARC (osteonectin), cwcv and kazal like domains proteoglycan 2)
- SLC7A11 (solute carrier family 7 member 11)
- MICALL1 (MICAL like 1)
- CADM1 (cell adhesion molecule 1)
- YARS1 (tyrosyl-tRNA synthetase 1)
- SFN (stratifin)
- CAB39 (calcium binding protein 39)
- SOX4 (SRY-box transcription factor 4)
- UGDH (UDP-glucose 6-dehydrogenase)
- PMP22 (peripheral myelin protein 22)
- H1-2 (H1.2 linker histone, cluster member)
- HLA-DQA1 (major histocompatibility complex, class II, DQ alpha 1)
- STX1A (syntaxin 1A)
- ATG12 (autophagy related 12)
- KRT6A (keratin 6A)
- UBR4 (ubiquitin protein ligase E3 component n-recognin 4)
- TGFBI (transforming growth factor beta induced)
- KYNU (kynureninase)
- PRRC2C (proline rich coiled-coil 2C)
- RBM26 (RNA binding motif protein 26)
- F5 (coagulation factor V)
- KRT17 (keratin 17)
- NOTCH2NLA (notch 2 N-terminal like A)
- WSB2 (WD repeat and SOCS box containing 2)
- FOSL1 (FOS like 1, AP-1 transcription factor subunit)
- DDX42 (DEAD-box helicase 42)
- SRSF11 (serine and arginine rich splicing factor 11)
- ZEB1 (zinc finger E-box binding homeobox 1)
- LAMB3 (laminin subunit beta 3)
- RIOK3 (RIO kinase 3)
- FTH1 (ferritin heavy chain 1)
- ME2 (malic enzyme 2)
- ALDH3A2 (aldehyde dehydrogenase 3 family member A2)
- TRIP12 (thyroid hormone receptor interactor 12)
- LAMC2 (laminin subunit gamma 2)
- FHL2 (four and a half LIM domains 2)
- KDM5B (lysine demethylase 5B)
- EIF5A (eukaryotic translation initiation factor 5A)
- SACS (sacsin molecular chaperone)
- GSTM3 (glutathione S-transferase mu 3)
- DYNC1I1 (dynein cytoplasmic 1 intermediate chain 1)
- CLGN (calmegin)
- BRD4 (bromodomain containing 4)
- NBPF10 (NBPF member 10)
- SLC47A1 (solute carrier family 47 member 1)
- CIRBP (cold inducible RNA binding protein)
- CTSL (cathepsin L)
- F11R (F11 receptor)
- TNPO1 (transportin 1)
- POPDC3 (popeye domain cAMP effector 3)
- AKR1C1 (aldo-keto reductase family 1 member C1)
- SEC31A (SEC31 homolog A, COPII component)
- CD55 (CD55 molecule (Cromer blood group))
- DKK1 (dickkopf Wnt signaling pathway inhibitor 1)
- STC2 (stanniocalcin 2)
- MAPK6 (mitogen-activated protein kinase 6)
- DDX21 (DExD-box helicase 21)
- SQSTM1 (sequestosome 1)
- DGKA (diacylglycerol kinase alpha)
- CYP4B1 (cytochrome P450 family 4 subfamily B member 1)
- KCNK1 (potassium two pore domain channel subfamily K member 1)
- CHI3L2 (chitinase 3 like 2)
- ALDH2 (aldehyde dehydrogenase 2 family member)
- CKAP4 (cytoskeleton associated protein 4)
- CDKN1A (cyclin dependent kinase inhibitor 1A)
- CDC42BPA (CDC42 binding protein kinase alpha)
- GALC (galactosylceramidase)
- AKR1C2 (aldo-keto reductase family 1 member C2)
- SERPINA1 (serpin family A member 1)
- UFM1 (ubiquitin fold modifier 1)
- PTP4A1 (protein tyrosine phosphatase 4A1)
- BRD2 (bromodomain containing 2)
- DNAJB2 (DnaJ heat shock protein family (Hsp40) member B2)
- DLK1 (delta like non-canonical Notch ligand 1)
- SAT1 (spermidine/spermine N1-acetyltransferase 1)
- FOXJ3 (forkhead box J3)
- TRAF3IP2 (TRAF3 interacting protein 2)
- AMIGO2 (adhesion molecule with Ig like domain 2)
- PRPF4 (pre-mRNA splicing tri-snRNP complex factor PRPF4)
- RHOF (ras homolog family member F, filopodia associated)
- EGFR (epidermal growth factor receptor)
- GRB10 (growth factor receptor bound protein 10)
- CD24 (CD24 molecule)
- IFRD1 (interferon related developmental regulator 1)
- LAMA3 (laminin subunit alpha 3)
- TFAP2C (transcription factor AP-2 gamma)
- TXNRD1 (thioredoxin reductase 1)
- NT5E (5'-nucleotidase ecto)
- TUFT1 (tuftelin 1)
- ADM (adrenomedullin)
- ELF4 (E74 like ETS transcription factor 4)
- N4BP2L2 (NEDD4 binding protein 2 like 2)
- F2RL1 (F2R like trypsin receptor 1)
- PHF20 (PHD finger protein 20)
- REV3L (REV3 like, DNA directed polymerase zeta catalytic subunit)

Down-regulated or lower (107):
- ABAT (4-aminobutyrate aminotransferase)
- ADH1B (alcohol dehydrogenase 1B (class I), beta polypeptide)
- ADIPOQ (adiponectin, C1Q and collagen domain containing)
- ADIRF (adipogenesis regulatory factor)
- AK4 (adenylate kinase 4)
- ARHGDIB (Rho GDP dissociation inhibitor beta)
- ATP1B1 (ATPase Na+/K+ transporting subunit beta 1)
- B3GNT1
- BCHE (butyrylcholinesterase)
- BHLHE41 (basic helix-loop-helix family member e41)
- BZW2 (basic leucine zipper and W2 domains 2)
- C3 (complement C3)
- CCNG2 (cyclin G2)
- CD46 (CD46 molecule)
- CEACAM5 (CEA cell adhesion molecule 5)
- CEACAM7 (CEA cell adhesion molecule 7)
- CFB (complement factor B)
- CLIC4 (CLIC family member 4)
- CRELD2 (CRELD disulfide isomerase 2)
- CRIM1 (cysteine rich transmembrane BMP regulator 1)
- CRYAB (crystallin alpha B)
- CRYZ (crystallin zeta)
- CSRP1 (cysteine and glycine rich protein 1)
- CTSD (cathepsin D)
- CXCL12 (C-X-C motif chemokine ligand 12)
- DEPTOR (DEP domain containing MTOR interacting protein)
- DHCR24 (24-dehydrocholesterol reductase)
- DHCR7 (7-dehydrocholesterol reductase)
- DHFR (dihydrofolate reductase)
- DUSP2 (dual specificity phosphatase 2)
- EFEMP2 (EGF-like fibulin extracellular matrix protein 2)
- EIF5A (eukaryotic translation initiation factor 5A)
- FABP4 (fatty acid binding protein 4)
- FABP5 (fatty acid binding protein 5)
- GATM (glycine amidinotransferase)
- GINS2 (GINS complex subunit 2)
- GPC4 (glypican 4)
- HADH (hydroxyacyl-CoA dehydrogenase)
- HBB (hemoglobin subunit beta)
- HBD (hemoglobin subunit delta)
- HES1 (hes family bHLH transcription factor 1)
- HMGCS1 (3-hydroxy-3-methylglutaryl-CoA synthase 1)
- HSPB1 (heat shock protein family B (small) member 1)
- IDI1 (isopentenyl-diphosphate delta isomerase 1)
- IFI16 (interferon gamma inducible protein 16)
- IFITM2 (interferon induced transmembrane protein 2)
- IGFBP7 (insulin like growth factor binding protein 7)
- IGL (immunoglobulin lambda locus)
- INSIG1 (insulin induced gene 1)
- ISYNA1 (inositol-3-phosphate synthase 1)
- KANK1 (KN motif and ankyrin repeat domains 1)
- KAZN (kazrin, periplakin interacting protein)
- LEPR (leptin receptor)
- LIG1 (DNA ligase 1)
- LPL (lipoprotein lipase)
- MATN2 (matrilin 2)
- MDK (midkine)
- MLEC (malectin)
- MTARC1 (mitochondrial amidoxime reducing component 1)
- MYCBP (MYC binding protein)
- NIPSNAP1 (nipsnap homolog 1)
- NME4 (NME/NM23 nucleoside diphosphate kinase 4)
- NR1H2 (nuclear receptor subfamily 1 group H member 2)
- NRN1 (neuritin 1)
- PAFAH1B3 (platelet activating factor acetylhydrolase 1b catalytic subunit 3)
- PAICS (phosphoribosylaminoimidazole carboxylase and phosphoribosylaminoimidazolesuccinocarboxamide synthase)
- PCLAF (PCNA clamp associated factor)
- PCNA (proliferating cell nuclear antigen)
- PDIA3 (protein disulfide isomerase family A member 3)
- PDIA6 (protein disulfide isomerase family A member 6)
- PLBD1 (phospholipase B domain containing 1)
- PON2 (paraoxonase 2)
- PPARG (peroxisome proliferator activated receptor gamma)
- PPIC (peptidylprolyl isomerase C)
- PTPRN2 (protein tyrosine phosphatase receptor type N2)
- PXDN (peroxidasin)
- PXMP2 (peroxisomal membrane protein 2)
- QPRT (quinolinate phosphoribosyltransferase)
- RAP1GAP (RAP1 GTPase activating protein)
- RARRES2 (retinoic acid receptor responder 2)
- RIN2 (Ras and Rab interactor 2)
- RPL31 (ribosomal protein L31)
- RPS21 (ribosomal protein S21)
- RRM2 (ribonucleotide reductase regulatory subunit M2)
- S100A9 (S100 calcium binding protein A9)
- S100P (S100 calcium binding protein P)
- SAP30 (Sin3A associated protein 30)
- SEL1L3 (SEL1L family member 3)
- SEMA3F (semaphorin 3F)
- SERPING1 (serpin family G member 1)
- SLC1A1 (solute carrier family 1 member 1)
- SLC1A3 (solute carrier family 1 member 3)
- SLC29A1 (solute carrier family 29 member 1 (Augustine blood group))
- SORBS1 (sorbin and SH3 domain containing 1)
- SORL1 (sortilin related receptor 1)
- SPARC (secreted protein acidic and cysteine rich)
- SPRY1 (sprouty RTK signaling antagonist 1)
- SRGN (serglycin)
- TMEM14A (transmembrane protein 14A)
- TMEM50B (transmembrane protein 50B)
- TMT1A (thiol methyltransferase 1A)
- TMX1 (thioredoxin related transmembrane protein 1)
- TSPAN13 (tetraspanin 13)
- TSPAN6 (tetraspanin 6)
- TUBB (tubulin beta class I)
- TXNDC9 (thioredoxin domain containing 9)
- TYMS (thymidylate synthetase)
